CPC007 MCF7 6H-t5323840-10.0
Homo sapiens, Enrichr library LINCS L1000 Chem Pert

Set type: genes differentially expressed after treatment with a drug or compound
Resource: https://clue.io/

Up-regulated or higher (35):
ABCA1, AGRN, ALDOB, AMDHD2, AMZ2, ANKRA2, ARHGAP35, B3GALT1, BAG4, BICD2, C11ORF48, CDHR1, DICER1, DUT, EP300, EPS15, GMPPA, HEG1, HSP90B1, HSPH1, IGHM, KCND3, KNL1, LOC100170939, LOXL1,
MELK, METTL4, MYLK, NMT1, PPP2R5D, PTK2B, RPAP1, SH3BP5, SYNGR3, XPNPEP2

Down-regulated or lower (22):
ABHD2, DYRK1B, GYG2, ITGB5, DHRS12, MNAT1, VIPAS39, CDH2, APOOL, FUBP1, BBS10, KLK13, TRIM13, MARS1, GABBR2, DPT, CASP10, CYP2R1, DGCR6L, ASAP3, TMEM97, CACNB1
